# TGX-221

Organism: Homo sapiens
Source: Harmonizome dataset DeepCoverMOA Drug Mechanisms of Action
Set type: drug perturbation
Association: gene-small molecule associations by differential expression of gene following small molecule perturbation
Measurement: protein expression by mass spectrometry

High expression (100):
SRD5A3, C7, GREB1, MT2A, ABTB1, RBMXL2, AZGP1, DUOX1, PAQR7, PCBD1, BAHCC1, NDOR1, PIP, NCOR1, RIBC2, TNS2, CECR2, TMC6, SERPINE1, NBR1, NR4A1, DUSP4, PDCD4, FDFT1, PCDHGA10,
MSL2, LRRK1, MT1E, PDE3B, ITFG2, PABIR2, ODC1, SQSTM1, C2CD4C, ELK1, SLC43A2, NR4A2, HMGCR, MZT2B, DYSF, FAM161A, METTL6, MGMT, SERINC5, NOP10, EGR1, CNTNAP3, FAS, MNX1, SVIP,
FOSL1, PFKFB1, TSPAN5, STX1A, ABCC3, ACY1, CYP4V2, TTLL5, MUTYH, HS3ST1, MCL1, PTGR3, DHFR, GLI2, CYP24A1, SMARCD3, ARMC7, MAP1LC3B2, DKK1, GABARAPL1, AFG1L, ZDHHC12, OTUD5, IFITM3, MAP4K4,
C14orf93, DGKE, HNRNPK, IRS2, KIFC3, ZNF445, OBSL1, PDZD11, GET1, CALCOCO1, JMY, MBOAT2, NR1D1, TPGS1, CEMIP, ZFP36L1, SEMA3A, EAPP, COQ4, MYT1, ARHGEF35, MSL3B, PBXIP1, PPP1R11, C2CD3

Low expression (98):
ANGPTL4, CLTCL1, LYSMD3, MCFD2, DAP, MEX3C, MYH3, DYNC2LI1, PRSS8, DNAJC22, SEZ6L2, CCDC158, STEAP3, SGMS2, NEU1, ECE1, MYO7B, SPOPL, PTPRB, IL10RB, BHLHE40, SEMA7A, SLC41A3, MGAT4B, CETN1,
CYP1A1, ZSWIM7, CDKN1A, WSB2, ZIC2, ASAP3, SLC1A3, VSIR, SARS1, HGH1, HACE1, ANKRD22, RAET1G, MLXIPL, CDK10, OSTM1, E2F3, TREX1, ADGRE2, RAB24, ZNF286B, PPP1R2B, LIX1L, FAM241B, JOSD1,
SYN1, SLC6A6, TPPP, TPK1, AGFG2, RNF181, UNC13D, PKHD1L1, HNRNPU, ZFAND2A, SLC16A3, ATP5PF, RTN4RL2, ELL3, TMSB10, SESN1, CADPS, FKTN, TACSTD2, PRIMPOL, NOP16, UBTD1, TRIM14, SESN2, HYCC2,
C1orf226, FGFR4, HK3, MARCHF6, DMTF1, NDUFAB1, SPINT1, SGCE, JPT1, DOP1A, ASB6, SP100, HOXB9, PPM1H, METTL8, HPCAL4, PACC1, LSM11, ARID5B, PSMC1, METAP2, COX18, SUSD2

Link: https://pubchem.ncbi.nlm.nih.gov/compound/9907093
